# pivmecillinam

Organism: Homo sapiens
Source: DSigDB
Evidence: expression signature from Connectivity Map microarrays

Down in HL60 cells (1):
AXL
